Organism: Homo sapiens
Source: Enrichr library Sciplex Drug Perturbation Signatures 2025
Set type: genes differentially expressed after treatment with a drug or compound
Resource: https://jaspar.elixir.no/

Up-regulated or higher (499):
LEMD3, KDELR1, KHSRP, PLEC, DAD1, KNTC1, ETFA, IGF1R, SLC44A1, KCNH8, TRPS1, GPC6, CUL4B, PTPN4, SYT1, CUEDC1, GSE1, POLE, SND1, HSPB1, APOO, SUCLG2, CSNK2A2, ANO6, FRYL,
SBF2, TET2, NUP133, RANBP2, NCK1, PTOV1, ATP6V0A1, TUBA1B, CDKAL1, MFSD6, R3HDM2, ZZZ3, KANK1, SRBD1, RSPO3, GAPDH, JAK1, ETS2, ABCC2, STT3B, VDAC2, AK3, SYNJ2, RDX, OGFOD3,
DOCK1, ENO1, RPL5, LEMD2, TPD52, NT5C2, TLE5, AK1, PILRB, RAD18, SLTM, TRRAP, DSPP, SRSF1, MSH2, WWC2, BCL9L, MARCKS, FRMD3, BRCA1, CBX5, RPL19, MYBL2, ARID1B, DENND1B,
CLTC, LRRC23, JMJD1C, NR5A2, TRIM33, TTC7B, REEP5, AKR1C1, OPN3, ZNF704, INVS, NDUFA2, MECP2, ACSS2, CTNS, ANKS1B, MARCHF6, NONO, RPL7A, RAB11FIP3, MRPS31, MMS22L, TRAPPC9, GNAS, CPAP,
TOP6BL, SSH2, HM13, ABCC4, NT5DC3, FBXL5, WDR62, NSD3, NEBL, PSMD1, RNGTT, ATP6V1F, INTS7, TOPBP1, BTBD7, SIK3, VDAC1, NSUN3, SLIT3, TMEM123, IFT54, SKA2, STX12, ARGLU1, FASN,
NUP107, NINL, CHN1, LOC112694756, RBM20, ZNF623, PRKDC, SLC1A4, CBX1, AKR1C2, MYADM, NFIB, MUSK, CDK19, ALDH3A1, TRAM1, PDE4D, USP37, NSRP1, HSP90AA1, USP32, KLHL4, NUP153, POTEF, SHC1,
RFWD3, OSGIN2, RPS5, MAST2, PGRMC2, TFF1, SLX4IP, PCDHB16, TGIF1, SLC22A23, VMP1, LY6E, SNRPB, SFTPA2, PTPRK, MBNL1, PEMT, CLIP1, NEIL3, TPD52L1, KRT8, ALG3, S100A4, CYP24A1, DOCK4,
MAP3K5, KRT7, ATP6V1H, VPS45, MRTFA, ANO10, ZFR, ANKLE2, SYTL2, S100A6, MASTL, ZFAND5, COBL, BMPR2, RYK, VCL, CAPN2, WASF2, VPS13B, RALGAPA1, GIPC1, TMPO, SLC2A13, SKIC3, RAB33B,
USP15, CCT3, SLC25A29, IGSF11, NSFL1C, PDCD6IP, SLC9A7, MACROH2A1, NBEAL1, MISP, SEL1L3, CCT4, FANCI, ANXA4, KMT2C, SARAF, NDUFA13, ABCC1, ICE1, GLI2, NEB, ALDH1A1, PCLO, ELF3, CACNB4,
PCNX4, PACSIN2, HUWE1, MELK, AKR1B10, PRC1, EIF4G2, PMEPA1, SRMS, CD151, SOD1, TMED3, POLK, HSPH1, NSD2, NRCAM, LDLRAD3, GMCL1, PRMT1, SCARB2, LRP8, CMSS1, PICALM, CASP8AP2, CDC42EP3,
ASCC2, DNA2, RTN4, PTPRA, CAVIN1, SEPTIN9, KNL1, SOCS6, NPLOC4, PDE1A, GCNT2, NAA50, COG8, ARHGAP18, PGP, AKR1B1, P4HB, UBL4A, ATG14, GPBP1, EPAS1, EPHX1, SEMA3C, ABTB2, BLM,
FLNA, JUP, FERMT2, AHCY, PRIM2, LRP6, FBN2, HNRNPA2B1, CSE1L, MEIS3, RPL15, DAPK1, RBM3, EIF4B, NUAK2, ERP44, TGFB1, PHGDH, LPP, PNKD, POLA2, DAXX, SIK2, COL4A4, SMC5,
HACD3, PHF3, RPS4X, PTBP3, VPS72, ATP1B1, CCT7, NCAPD2, SCD, BEX3, DHDDS, STAG2, MRPL30, EIF2AK4, RPL23A, DPEP2, TSLIG1, CLIP2, DDX46, KDM2A, WDR35, NRDC, ADD3, ZCCHC7, TAF15,
MPP3, HAVCR1, FRAS1, LAPTM4B, ZEB1, AKR1C3, ATAD5, DEAF1, PA2G4, UBB, UGDH, UPF2, KIF4A, CNNM1, ZFAND3, PLIN3, SPTY2D1, ZMIZ1, REXO2, SNX9, ZNF765, ZDHHC6, SLX4, NMT1, HMG20A,
LHFPL2, TANGO6, LARP1, TSC2, USP9X, RASAL2, POLR1A, ABHD2, KLHDC4, RAD51B, USP1, NOVA1, AGPAT3, SULF2, RPRD2, UTP14A, CWC22, ZYG11B, MYEOV, DOCK3, RTN3, CALD1, AP2A1, GPAA1, CENPP,
ZBTB25, NDC1, GLS2, CCNL1, PRICKLE2, ROCK1, BRI3BP, DUSP5, DNAJC11, AFF1, BCAP29, SKAP2, RABL6, BPTF, LAMP1, EZH2, CLASP1, SRR, ATL3, SLC3A2, TBC1D14, UPF3B, TPM4, HP1BP3, PTDSS1,
ENTPD4, GPX2, LAMC1, PLCE1, GPHN, NEDD4L, GSTCD, MAVS, ROCK2, MPG, PARVA, MARK3, SPINT2, CDCA5, FKBP1A, C2CD3, ANKS1A, FOXM1, HRNR, RAPGEF1, KRT18, CEP128, ANXA1, WDHD1, HCFC1,
EGFR, RNF217, SYNCRIP, HIP1, HEATR5A, REPS1, CCDC138, NUP62, KMT2A, TRIP4, LNPEP, NRG1, MSRB3, PITPNM2, HIF1A, TUT7, TRERF1, ERC1, AFF4, PRPF40A, OLA1, HOMER2, UBXN4, DNMBP, BAZ1B,
SMAD3, ARPC3, CAMK1D, RPL37A, PRPS1L1, KIF18B, FGD6, APP, CDK13, PPP1R12A, PRXL2A, SMG1, UQCRH, UBN1, CEP350, ESYT2, CDC27, NCOA2, SUPT6H, TMEM161B, SLC35E1, PTMS, DLG1, DDX49, SERPINE1,
VKORC1L1, ATF6, ITPRIP, EXOSC1, HDLBP, PAFAH1B1, CEP295, ACTN4, VIM, RAB6A, MYOF, DHX30, TSPAN3, METTL21A, SETD2, SULT2B1, AMBRA1, RARB, ARL4C, PKM, SLC7A5, POLE2, HINT1, ELOVL6

Down-regulated or lower (499):
ABCC3, ABL1, ACBD3, ACBD5, ACTN1, ACVR1, ACYP2, ADAM17, ADAM9, ADGRG6, AGR2, AHCYL1, AHNAK2, AKAP12, AKAP13, AKAP9, ANKRD17, ANKRD27, ANP32A, AP1G1, AP3B1, APPBP2, APTX, ARB2A, ARF4,
ARFGEF1, ARHGAP26, ARHGAP5, ARHGEF28, ARID1A, ARIH1, ARPP19, ASCC3, ASPM, ASTN2, ATAD2B, ATM, ATP1B3, ATP2A2, ATP2B1, ATP8B1, ATXN1, ATXN3, AVL9, B4GALT1, B4GALT5, BAZ1A, BAZ2B, BBX, BCAS3,
BICC1, BICRAL, BIRC6, BLTP1, BMPR1B, BRAF, BRF1, BSG, BZW2, C5, CA12, CAAP1, CACNA1D, CACNA2D1, CACNB2, CACNG8, CANX, CARNMT1, CCDC57, CCDC91, CCND1, CD320, CD55, CDC42BPA, CDC42BPB,
CDC50A, CDK12, CDK17, CDK6, CEACAM6, CFH, CFLAR, CHD1L, CLASP2, CLMN, CLSTN1, CLU, CMIP, CNTN1, CNTNAP3B, COL4A6, COL5A2, COMMD1, COP1, CP, CPEB3, CPSF6, CPT1A, CRK, CSNK1D,
CSTPP1, CTBP2, CTDSPL2, CTSD, CTTN, CUX1, CYB5B, CYFIP1, CYP2S1, CYRIB, DENND4C, DENND5B, DHRS3, DHX57, DIS3L2, DLGAP3, DNAJC3, DPY19L3, DSTN, DYNC1H1, DYRK1A, EEIG1, EHBP1, EIF1AX, EIF2S2,
EIF3A, ELL2, ELMO1, EML4, ENSA, EP400, EPRS1, EPS15, EPS8, ERC2, ERMP1, ERRFI1, ETNK1, FAF1, FAM107B, FANCL, FARS2, FBXO11, FBXO34, FGA, FGB, FGG, FILIP1, FMNL2, FN1,
FNBP1, FNBP4, FNDC3A, FNDC3B, FOSL1, FOXP1, FTL, FUT8, G3BP1, GABRB3, GALNT11, GALNT15, GATAD2B, GBE1, GDNF, GGNBP2, GLG1, GLIS3, GNB5, GNPDA1, GOLM1, GPATCH8, GPCPD1, GRAMD1A, GRAMD1B,
GTF3C2, H2AZ2, H3-3B, HECTD1, HECTD4, HIPK2, HMGB1, HOOK3, HSDL2, HSPA5, HSPA8, HSPA9, IFT88, IGF2BP2, IGF2BP3, IGFBP4, IMMP2L, IMMT, IRS2, ITFG1, ITGA3, ITGA6, ITGB1, ITGB4, ITSN2,
IWS1, JPT1, KANSL1, KAT6B, KDM2B, KDM4C, KDM5A, KHDRBS1, KIAA1549, KIF13B, KIF3B, KLF3, KPNB1, KRT81, KYNU, LARP4B, LARS1, LGR4, LIMCH1, LINGO2, LMBR1, LONP2, LPGAT1, LRP10, LRRC58,
LRRK2, LSM14A, LUC7L3, LYPLA1, MAGI3, MAP2K3, MAP2K4, MAP3K14, MAP4K3, MAPK10, MAPK6, MAPKAP1, MCU, MDM2, MED13L, MED14, METTL8, MGA, MIA3, MICAL2, MICU1, MON2, MORF4L1, MPRIP, MSH3,
MTA3, MTUS1, MUC5AC, MUC5B, MYH10, MYO10, MYO1D, NAA25, NBEA, NCEH1, NCOA3, NCOR1, NCOR2, NDUFAF2, NDUFS8, NECTIN2, NEDD4, NFAT5, NFIA, NIPSNAP2, NOL10, NOP58, NOTCH3, NPAS2, NQO1,
NR1D2, NR2F2, NRIP1, NT5DC1, NUDCD3, NUP210, OPA3, OPHN1, ORAI2, OSBP, OSBPL10, OSBPL9, PACS1, PANK2, PAPOLA, PAPPA, PARD3, PATJ, PBX1, PCBP2, PCED1B, PDE10A, PDE8A, PDGFD, PDK4,
PDPR, PDS5A, PER2, PGAP1, PHB2, PHLPP2, PI4KB, PIK3C2A, PIP5K1A, PLA2G4A, PLAUR, PLCB4, PLEKHA5, PLEKHG2, PLEKHH2, PM20D1, PNISR, POLA1, PPA2, PPFIA1, PPIB, PPP3CA, PRKAR2A, PRKCA, PRKCSH,
PRKRIP1, PRTG, PSEN1, PSME4, PTBP2, PTEN, PTPRF, PTPRM, PTRH2, PUM2, PUS7, PWWP2A, QKI, QRICH1, RAB10, RAB1A, RACK1, RBFOX3, RBM26, RBM39, RFX7, RHPN2, RILPL1, RIN2, RIOK3,
RNF145, RNF19A, RNF213, RNF216, RNF43, ROBO1, RORA, RPL11, RPL28, RPL3, RPS11, RPS14, RPS27A, RPS3, RPS6, RRBP1, RREB1, RTF2, SAMD4B, SCAI, SCFD1, SDCCAG8, SEMA4B, SENP5, SENP6,
SERBP1, SF3B1, SFMBT2, SH3KBP1, SHANK2, SHTN1, SIPA1L3, SLC12A2, SLC20A2, SLC23A1, SLC25A16, SLC33A1, SLC35D2, SLC35F5, SLC38A10, SLC38A9, SLC39A11, SLC45A4, SLC4A7, SMAD2, SMARCA5, SMARCC1, SMOX, SOX4, SP3,
SPAG9, SPATA6L, SPATS2L, SPG11, SPICE1, SPRED1, SPRED2, SQSTM1, SRRM2, SSH1, STAT3, STIM1, STK24, STOX2, STRN3, SVIL, SYNRG, TACC1, TACC2, TAF1, TAF1B, TANC1, TANC2, TANK, TAOK1,
TAOK3, TASP1, TBC1D8, TBCD, TENT2, TFAP2A, THOC2, THRAP3, THSD4, THSD7A, TM4SF1, TM7SF3, TMBIM6, TMC5, TMEM117, TMEM165, TMEM192, TMEM87A, TNFRSF10B, TNKS, TNRC18, TNRC6B, TOP2A, TPT1, TRA2A,
TRA2B, TRAM2, TRIM27, TRPM7, TSEN2, TSG101, TTC17, TTC19, TTC27, TUBGCP4, TXNRD1, UBE2D3, UBE2E1, UBE2G1, UBE2I, UBE2L3, UBR4, UCK2, UEVLD, UGGT1, UNC13A, URI1, USP48, USP53, USP8,
UTP6, UTRN, VEZT, VPS13C, VPS50, VPS54, VWA8, WDR43, WSB1, WWP1, XRN1, YAP1, YWHAG, YWHAZ, YY1, ZBTB20, ZC3HAV1, ZFAND6, ZFHX3, ZMAT4, ZMYM2, ZNF207, ZNF638, ZSWIM6

Gene set: A549 SL-327 100NM 24H
